Gene set: Trp53inp2 KO mouse GSE54917 sample 571
Species: Mus musculus
Database: Enrichr library Gene Perturbations from GEO
Study: GSE54917
Set type: genes differentially expressed after knockdown, knockout, mutation or overexpression of the named gene
Resource: http://www.ncbi.nlm.nih.gov/geo/

Up-regulated or higher (252):
1110002E22Rik, 1700109K24Rik, 1810010H24Rik, 1810064F22Rik, 2310014F06Rik, 2310015K22Rik, 2310040G07Rik, 2310047D07Rik, 2310065F04Rik, 2310068G24Rik, 2610035D17Rik, 2700012I20Rik, 4930408K08Rik, 4930466F19Rik, 4930488N15Rik, 4930571K23Rik, 4933406C10Rik, 4933436I01Rik, 5430400D12Rik, 5830468F06Rik, 5930433N17Rik, 6030439D06Rik, 6330417A16Rik, 6430537I21Rik, 6820402A03Rik,
8030494B02RIK, A230009B12Rik, A730009E18Rik, A930016O22Rik, Acaa1b, Ackr4, Acsm1, Actc1, Adamts10, Adh4, AF251705, Ago2, AI315376, AI662168, Akr1b7, Alb, Aldob, Alox8, Angpt1, Ank1, Ankrd1, Ankub1, Apoa1, Apoa2, Apoa4,
Apoc1, Apoc2, Apoc3, Aqp4, Arg1, Armcx4, Asah2, Atp1b4, Atpsckmt, Azgp1, BC023105, BC062258, Bcl2a1c, Bhmt, C030013C21Rik, C030018P15Rik, C76938, C77649, C78344, Cacna2d4, Calm1, Casr, Ccdc121, Ccdc68, Ccnk,
Cd300lg, Cdsn, Ces1c, Ces3b, Chac1, Chst7, Cish, Cps1, Csn1s2b, Cyp2c37, Cyp2d26, Cyp2d9, Cyp4a10, Cytl1, Cyyr1, D12Ertd673e, D17Ertd589e, D17Ertd763e, D2Wsu85e, D5Ertd422e, D630024D03Rik, Dach2, Dcakd, Dct, Dio1,
Dnajb14, Dst, E030047P09Rik, Ear14, Eda2r, Enox2, F2, Fabp1, Fbp1, Fbp2, Fgb, Foxb1, Ftmt, Fut7, Gadd45a, Gadl1, Gdf11, Gm13889, Gm17586, Gngt2, Golm1, Gucy2c, H3c11, H3c15, Hmox1,
Hook2, Hoxa13, Hoxd8, Hoxd9, Hspa12b, Hspb3, Ifi202b, Ift122, Kcnb1, Kcne2, Kcnmb4os1, Khdc4, Kif20a, Klhl32, Krt71, Krtap5-5, Lancl1, Lbx2, Lca5l, Lgi1, Liat1, Lmcd1, Ly6e, Maf, Mat1a,
Mlkl, Mllt3, Mpeg1, Mrgprh, Msantd5f10, Mtmr7, Mug1, Mup3, Mup5, Musk, Mybph, Myf6, Myod1, Myog, Nanp, Myc, Nos1, Npb, Nudt2, Or51e2, Pctp, Pdia4, Pfkfb3, Pierce1, Pipox,
Plaat1, Podxl, Rbp4, Pop1, Ppp1r27, Prepl, Prkag2os1, Prl3b1, Proc, Pycr1, Rab15, Rasd2, Rassf9, Rhbdl1, Ribc2, Rnase10, Rnf149, Sct, Sdhaf4, Septin4, Serpina1a, Serpina1b, Serpina1c, Serpina3k, Sfxn3,
Sh3bgr, Shisa2, Shisa7, Sim2, Mup1, Slc25a25, Slc27a2, Slc40a1, Slc47a1, Slc52a3, Slc67a2, Slc71a2, Smarcd3, Smim8, Smox, Smyd2, Sntb1, Sox6os, Speer3, Spsb4, Sptbn2, Srxn1, Stab2, Stbd1, Tacstd2,
Tbc1d1, Tex30, Tigar, Timp1, Tlcd3b, Tmc5, Tmem100, Tmem71, Tnk2, Trib3, Trp53inp2, Ttr, Ube2d1, Ube2u, Ugt3a2, Uox, Usp17lc, Vac14, Vps45, Vwa3b, Wdpcp, Wfdc1, Wif1, Wnt2b, Wnt4,
Zfp109, Zfp979

Down-regulated or lower (348):
1700020L13Rik, 1700023H06Rik, 1700038P13Rik, 1700086D15Rik, 1700110K17Rik, 2310057M21Rik, 2410006H16Rik, 2900002J02Rik, 3110001I22RIK, 4633401B06Rik, 4930592C13Rik, 5330439A09Rik, 6030422H21Rik, 6430548M08Rik, 9430013L14Rik, AA408954, Abat, Abhd16b, Abi3bp, Ache, Acot1, Acp5, Acsm3, Acvr1b, Adamtsl3,
Adipoq, Adm, Aff3, Ajuba, Akap17b, Alg1, Angptl7, Apod, Apoe, Apold1, Arb2a, Arl4d, Armh4, Arrdc2, Arrdc3, Atp13a5, Atp23, AU021760, B130019D13Rik, B230114P17Rik, B3galnt1, B530045E10Rik, Basp1, BB144871, BC049762,
Bcl6b, Bfar, C1qa, C1qb, C2, C2cd2l, C4b, C5ar1, Ca5b, Cabcoco1, Casp8ap2, Cbr2, Ccdc3, Cd163, Cd68, Cd70, Cdkn1a, Cdo1, Cercam, Cerox1, Cers6, Cfap141, Cfd, Chrna1, Chrne,
Cidea, Cirbp, Cldn1, Cldn22, Clec11a, Cnn3, Cnst, Col11a1, Col22a1, Comp, Cpa3, Cpxm2, Crym, Csad, Cst12, Ctla2b, Ctss, Cyp2e1, D030059C06Rik, Dcxr, Ddit4, Defa4, Dennd6a, Dep1, Dkk3,
Dnajb1, Dnajc5g, Dnase2a, Doc2b, Dpep1, Drp2, Dram1, Dusp6, Edem1, Efemp1, Efnb3, Egln3, Egr1, Egr2, Ehhadh, Enc1, Nbl1, Eppk1, Esyt2, Etv5, Exph5, Ezh2, Fah, Fam111a, Fam171a1,
Fam181a, Fam43a, Fasn, Fbxl4, Fcgr3, Fkbp5, Fkbp9, Fli1, Flvcr1, Fndc9, Fosl2, Foxn2, Foxo1, Fst, Fubp3, Fxr2, Fxyd3, G0s2, Gab1, Gadd45g, Gdf10, Gem, Glb1l2, Gm10309, Gm10336,
Gm10785, Gm19710, Gm4026, Gm5831, Gm6287, Gnai1, Gnai3, Gnmt, Gpm6b, Gprc5a, Gramd1b, H2-Q10, Hacd2, Hmgn5, Hoxc8, Hs3st5, Idh1, Ifi27l2a, Igfbp6, Igkv15-103, Il6ra, Impact, Kank1, Katnal2, Kcnj13,
Kcnk1, Kdm1b, Kdm4c, Kera, Klf16, Klhl23, Lcn2, Ldlrad3, Lgals3, Lgi4, Lix1l, Lrg1, Lrrc58, Lrrc8b, Lzts3, Mafb, Mal, Map2k6, Map3k8, Matn2, Mc5r, Mdrl, Meis2, Meox2, Mettl21e,
Mfap4, Mgl2, Mib1, Moxd1, Mpzl2, Ms4a6c, Mtpap, Mvp, Myh8, Myl10, Myo1a, Naglu, Ndrg1, Nedd4l, Nes, Net1, Nfil3, Nhlrc3, Nnt, Nr4a3, Nrros, Ormdl3, Osbpl11, Otud1, P4htm,
Pank1, Paox, Paqr6, Pcolce2, Pde3b, Pdp2, Peg3, Pf4, Phaf1, Phldb2, Pik3r1, Pitx2, Plac9, Plin5, Plp1, Ccn3, Pmp2, Pnisr, Pnmt, Pnp, Ppargc1a, Ppm1k, Ppp1r14bl, Ppp1r3c, Mbp,
Prkar2b, Prkcd, Prrt2, Prx, Ptprc, Pmp22, Pygl, Rab13, Rab40b, Rab4a, Rab9, Rasa2, Rbm34, Rcn1, Rdh13, Rel, Retn, Riox1, Rnf125, Rnf26, Rsbn1l, Samt2b, Scd1, Scd2, Scgb1b27,
Selenbp1, Selenbp2, Selenoo, Sesn1, Sfmbt1, Sfrp5, Shb, Sik3, Slc12a9, Slc25a1, Slc29a2, Slc2a3, Slc30a5, Slc33a1, Slc36a2, Slc39a14, Slc43a1, Slc45a3, Slc9a4, Slfn5, Smoc1, Snapc4, Snd1, Snhg14, Snora44,
Snora65, Snord22, Sox10, Spcs3, Spred3, Syt3, Tas2r108, Tasp1, Tent5a, Tfcp2l1, Thbs2, Tiparp, Tmbim1, Tmeff1, Tmem164, Tmem179b, Tmem37, Tmem45b, Tmem47, Tmem53, Tmem82, Tmem86a, Tmem98, Tnfaip6, Tnnt2,
Tpd52l1, Trim2, Trim43a, Trp53inp1, Tsc22d1, Ttc38, Tyrobp, Ube4a, Uchl1, Ufsp1, Ugt8a, Usb1, Vezt, Vwa7, Wdfy1, Zc2hc1c, Zfhx4, Zfp128, Zfp275, Zfp703, Zfp862-ps, Zim1, Zmym6
